# BRD-K16940042_-666_HEPG2_6.0_h_10.0_um

Organism: Homo sapiens
Source: Harmonizome dataset LINCS L1000 CMAP Signatures of Differentially Expressed Genes for Small Molecules
Set type: small molecule perturbation
Association: gene-small molecule associations by differential expression of gene following small molecule perturbation
Measurement: gene expression by L1000 assay

Increased expression (56):
- SQSTM1 (sequestosome 1)
- SERPINE1 (serpin family E member 1)
- FBXO21 (F-box protein 21)
- TFPI2 (tissue factor pathway inhibitor 2)
- ENPP4 (ectonucleotide pyrophosphatase/phosphodiesterase 4)
- NR4A2 (nuclear receptor subfamily 4 group A member 2)
- GALC (galactosylceramidase)
- PODXL (podocalyxin like)
- SERPINI1 (serpin family I member 1)
- CP (ceruloplasmin)
- ASPN (asporin)
- SLC35A3 (solute carrier family 35 member A3)
- H2BC5 (H2B clustered histone 5)
- BEX4 (brain expressed X-linked 4)
- H2AC6 (H2A clustered histone 6)
- BCL6 (BCL6 transcription repressor)
- MT1G (metallothionein 1G)
- DDX17 (DEAD-box helicase 17)
- TCF4 (transcription factor 4)
- PLAU (plasminogen activator, urokinase)
- COL11A1 (collagen type XI alpha 1 chain)
- KCNK3 (potassium two pore domain channel subfamily K member 3)
- CDH11 (cadherin 11)
- SLC38A2 (solute carrier family 38 member 2)
- MT1X (metallothionein 1X)
- 1060P11.3
- GREM1 (gremlin 1, DAN family BMP antagonist)
- SCG5 (secretogranin V)
- DNAJC6 (DnaJ heat shock protein family (Hsp40) member C6)
- VCAM1 (vascular cell adhesion molecule 1)
- FADS1 (fatty acid desaturase 1)
- CLGN (calmegin)
- CDKN1C (cyclin dependent kinase inhibitor 1C)
- DHCR24 (24-dehydrocholesterol reductase)
- NPTX2 (neuronal pentraxin 2)
- CPE (carboxypeptidase E)
- RGCC (regulator of cell cycle)
- MT1E (metallothionein 1E)
- SIK1 (salt inducible kinase 1)
- H2BC4 (H2B clustered histone 4)
- RGS5 (regulator of G protein signaling 5)
- MT1H (metallothionein 1H)
- SULF1 (sulfatase 1)
- H2BC8 (H2B clustered histone 8)
- ADA2 (adenosine deaminase 2)
- CST6 (cystatin E/M)
- LUM (lumican)
- EPHA3 (EPH receptor A3)
- MYO1D (myosin ID)
- PTPRK (protein tyrosine phosphatase receptor type K)
- MT1F (metallothionein 1F)
- TPPP3 (tubulin polymerization promoting protein family member 3)
- NUAK1 (NUAK family kinase 1)
- CITED2 (Cbp/p300 interacting transactivator with ED-rich tail 2)
- PRKAR2B (protein kinase cAMP-dependent type II regulatory subunit beta)
- H1-2 (H1.2 linker histone, cluster member)

Decreased expression (37):
TFF1, CDC25B, TFF3, NEDD9, CD320, DMD, LOX, SMAGP, PARP2, HOXC6, HOXC10, PLAC8, ACSL5, CCNB1IP1, TGFBR3, ATP1A1, DSG3, OPHN1, PTCH1, SPP1, F12, RPL38, RPS11, TNFAIP8, CRYBG1,
SPRR3, PRR7, ALDH1A1, NRN1, TCN1, SFRP1, COL9A3, FCGBP, CRYAB, KRT15, SPINK5, RAD23B
